Organism: Rattus norvegicus
Source: Enrichr library DrugMatrix
Set type: genes differentially expressed in rat or human cells and tissues after a compound
Resource: https://ntp.niehs.nih.gov/drugmatrix/

Up-regulated or higher (323):
Aadac, Acads, Acadvl, Acly, Acta2, Adh1c, Adprs, Agpat2, Agt, Agxt2, Ahcy, Akt1, Ang, Ap2m1, Apcs, Apoa5, Apoe, Arl8b, As3mt, Asgr1, Asgr2, Aspg, Atp5f1a, Atp5f1c, Atp5mf,
Bnip3l, Bri3, Bsg, C13h1orf115, C1qa, C1qb, C1qbp, C1qc, C1s, C2, C3, C4bpa, C4bpb, C5h1orf50, C7h8orf82, C9, Ca3, Ccdc167, Ccdc80, Ccl6, Cd302, Cdc42ep4, Cdc50a, Cfap20, Cfi,
Chdh, Chka, Churc1, Cib2, Clk4, Cnppd1, Cnpy3, Cope, Cops2, Cops4, Cox18, Cox7b, Cp, Cpn1, Cr1l, Crot, Csad, Csrp1, Ctdsp1, Ctsl, Cyp26b1, Cyp2c22, Cyp2c6, Cyp3a18, Cyp7a1,
Dcxr, Depp1, Dgat2, Dnajc3, Dstn, Dus1l, Echdc2, Eci3, Eef1b2, Egfr, Ehhadh, Eif3h, Eif5, Emc10, Emc3, Enc1, Enpep, Enpp3, Erp29, Etfb, F10, Fasn, Fbp1, Fbxw5, Fcna,
Fetub, Fgb, Fmo3, Fmo5, Ftcd, Gabarap, Gbe1, Gcgr, Gchfr, Gck, Gckr, Gjb1, Glod5, Gls2, Glul, Gmfg, Gnmt, Gpat4, Gpnmb, Gstp1, Haao, Hacl1, Hadh, Havcr1, Herpud1,
Hexa, Hmgcr, Hnrnpa1, Hnrnpm, Hp, Hrg, Hsd17b6, HSD3B, Hsd3b7, Hspa5, Hspa8, Icam1, Ifrd1, Il2ra, Il6r, Irak1, Irf7, Isca2, Itih4, Jak3, Jmjd1c, Khk, Lcn2, Ldhd, Lgals3bp,
Lipc, Lrp1, Lsm5, Lypla1, Map2k5, Masp2, Mat1a, Mbl1, Memo1, Mgat4b, Mgst1, Mpp1, Mpst, Mrpl16, Mrpl28, Mrpl41, Mrpl9, Mrps23, Mrps33, Msrb1, Mst1, Mtarc2, Mtx2, Ndel1, Ndfip1,
Ndufb7, Ndufb8, Ndufs2, Ndufs7, Nherf1, Ninj1, Nme2, Nnt, Nop53, Npc2, Nqo1, Nr1h3, Nr1h4, Ntmt1, Nubp1, Nudt4, Nupr1, Oaf, Oas1k, Olr1, Orm1, Pacc1, Park7, Pawr, Pcbp1,
Pccb, Pcolce, Pcyt2, Pfdn1, Pfdn5, Pgam1, Pgcka1, Pigr, Pklr, Plbd2, Polg2, Pon1, Pon2, Ppcs, Ppp1r3c, Prelid1, Proc, Prxl2b, Psma5, Psmb10, Psmb4, Psmb7, Psmc1, Psmd3, Psme1,
Puf60, Rab17, Rab5if, Raly, Rbbp7, Rbis, Rdh16, Retreg1, Rfc1, Rida, Rnaset2, Rnf19a, Rpl10, Rpl29, Rpl32, Rpl6, Rps17, Rps20, Rps3a, Rps8, Rpsa, Rtcb, S100a9, Sar1b, Sdc2,
Sdf2l1, Sdhb, Sec11c, Selenof, Selenoh, Selenop, Sephs2, Serpina10, Serpina11, Serpina3c, Serpina3m, Serpina3n, Serping1, Shfl, Slc22a18, Slc22a7, Slc25a10, Slc37a4, Slc38a2, Smim14, Smpd1, Sparc, Srd5a1, Stac3, Stard10,
Stat3, Sult1a1, SULT1C1, Tacr1, Tagln2, Taldo1, Tfam, Tgm2, Tgoln2, Timm13, Tmed7, Tmed9, Tmem150a, Tmem176a, Tmem205, Tmem223, Tnfrsf9, Tob2, Tpt1, Trak1, Trappc5, Trim28, Tsc22d3, Tsen34, Tsku,
Ttc13, Txn1, Uba2, Ube2g2, Ube2l6, Ubl3, Ugp2, Uqcc2, Uqcrc2, Uqcrh, Use1, Usp18, Usp3, Vdac3, Vim, Vkorc1, Vmp1, Vtn, Yars1, Yipf1, Zc3h15-ps3, Zfp189, Zfp354a

Down-regulated or lower (277):
Eif2b4, Aldh3a2, Cyb5a, Serpind1, Gstm1, Gsta3, Anpep, Canx, Acadm, Slc27a2, Ddc, Coa5, Sc5d, Plaat3, Tfrc, Tmem14c, Popdc2, Apoc1, Hmga2, Gadd45a, Ghdc, Cxcl12, Ccdc126, Prkd3, Vps51, Mgat3,
Nedd4, Pecr, Acy1, RT1-Da, Acadl, Marchf6, Gne, Itih3, Slc25a25, G6pc1, Col18a1, Uox, Slc22a1, Dram2, Cyp2e1, Cth, Bckdhb, Maob, Cxxc5, Tln2, Hprt1, Pnrc2, Psmb3, Tnfsf12, Col4a1,
Wfdc2, Chst10, Hibadh, Cdo1, Pemt, Yipf5, Psmg1, Mif, Bet1, Lage3, Lman1, Enpp2, Fos, Gamt, Pgk1, Adh4, Cpt1a, Cxcl1, Slc38a3, Vps29, Ctsh, Rarres2, Nsdhl, Acsl4, Tmt1a,
Cyp51, Fabp1, Smad5, Sigmar1, Rps6, Rmnd5a, Usp38, Eif2s1, Cops9, Slc16a1, Atp5mc2, Hspe1, Prodh2, Polr2i, Cycs, Abcc6, Ca5a, LOC685548, Srsf5, Spp2, Cavin3, Akr7a3, Echs1, Fads1, Anp32a,
Ube2b, Adi1, Dpys, Tmem11, Ugt2b15, G0s2, Btg2, Rbp1, Ppp4r3a, Hal, Ces1c, Tspan31, Copb2, Hnrnpk, Timm23, Tsc22d1, Pabir1, Pmvk, Ppif, Mrpl17, Txnip, Dpp4, Plk2, Tst, Hsd17b2,
Gclc, Serf2, Cideb, Ephx1, Ttn, Cela1, Shmt2, Cyp3a23-3a1, Rpl23, Stmn1, Nipsnap1, Rab29, Rnls, Cdc42, CES5, Acaa2, Snrnp25, Baat, Urah, Inhbe, Ranbp9, Dhtkd1, Ubl4a, Reep6, Cyp2a2,
Alb, Abhd14b, Inpp5d, Mal2, Decr1, Mrps24, Pgap6, Tat, Retsat, Tram1, Rad23b, Mtarc1, Mpc1, Acox2, LOC100125365, Ibsp, Cd1d1, Igfbp3, Gucy1b2, Hmgcs1, Ptgr1, Mrps5, Ddx6, Sptbn1, Rpl21,
Ccdc47, Gldc, Wbp2, Lamtor1, Tcp1, Jun, Dhrs1, Dmgdh, Dapk1, Akr1d1, Ak3, Psma4, Abi1, Cisd1, Sec11a, Foxa2, Msmo1, Ldha, LOC302085, Kansl2, Plpp3, Napa, Il33, Gnpnat1, St3gal6,
Slc2a2, Slc25a30, Kank1, Acox1, Gda, Pah, Dab2ip, Prdx4, Gsta2, Pttg1ip, Pxmp2, Arf4, Pck1, Otc, Katnbl1, Mdh2, Nudt7, Rpl10a, Serpini2, Inmt, Asic3, Rpl39, Stmp1, RGD1565157, Id3,
Zfp36l1, Tubb4b, Sult1e1, Cyp1a2, Slc10a1, Vegfa, Ddx27, Prdx1, Copa, Cdh1, Abcb11, Nme1, Nfe2l2, Rpl12, Ier2, Upb1, Mgat1, Rdh7, Swi5, Lrp11, Sert1, Faap24, Serp1, Pdia5, Slc7a9,
Grhpr, Fbxo9, Cstb, Rcbtb2, Lcat, Cmbl, Fabp7, LOC120101643, Papss2, Hadhb, Insig2, Sec23b, Rraga, Alcam, Fmo1, Apoa1, Banf1, Zfp36, Rhoa, Psma6, Cyp4f6, Pgrmc1, Gstt3, Osgin1, Fads2,
Comt

Gene list: Tretinoin-7 mg/kg in Corn Oil-Rat-Liver-3d
